BRD-K49865102_PD-0325901_BT20_3_h_1.11_um
Homo sapiens, Harmonizome dataset LINCS L1000 CMAP Signatures of Differentially Expressed Genes for Small Molecules

Set type: small molecule perturbation
Association: gene-small molecule associations by differential expression of gene following small molecule perturbation
Measurement: gene expression by L1000 assay

Increased expression (24):
- ABCG2 (ATP binding cassette subfamily G member 2 (JR blood group))
- AHNAK2 (AHNAK nucleoprotein 2)
- AKR1B10 (aldo-keto reductase family 1 member B10)
- CADM1 (cell adhesion molecule 1)
- DMTF1 (cyclin D binding myb like transcription factor 1)
- EIF1AY (eukaryotic translation initiation factor 1A Y-linked)
- FGFR3 (fibroblast growth factor receptor 3)
- GLDC (glycine decarboxylase)
- GPNMB (glycoprotein nmb)
- HMGB3 (high mobility group box 3)
- IDE (insulin degrading enzyme)
- KLF4 (KLF transcription factor 4)
- KLK11 (kallikrein related peptidase 11)
- KRT6A (keratin 6A)
- LGR5 (leucine rich repeat containing G protein-coupled receptor 5)
- LHX2 (LIM homeobox 2)
- LRIG1 (leucine rich repeats and immunoglobulin like domains 1)
- RAB21 (RAB21, member RAS oncogene family)
- RPS4Y1 (ribosomal protein S4 Y-linked 1)
- SCEL (sciellin)
- SELENOP (selenoprotein P)
- TCF4 (transcription factor 4)
- TSPAN13 (tetraspanin 13)
- TSPAN7 (tetraspanin 7)

Decreased expression (21):
- MAFF (MAF bZIP transcription factor F)
- 1060P11.3
- DSG2 (desmoglein 2)
- SRGN (serglycin)
- PHLDA1 (pleckstrin homology like domain family A member 1)
- GATA3 (GATA binding protein 3)
- KRT17 (keratin 17)
- FBP1 (fructose-bisphosphatase 1)
- TFPI2 (tissue factor pathway inhibitor 2)
- TFF1 (trefoil factor 1)
- SCUBE2 (signal peptide, CUB domain and EGF like domain containing 2)
- FOSL1 (FOS like 1, AP-1 transcription factor subunit)
- NBPF10 (NBPF member 10)
- CXCL8 (C-X-C motif chemokine ligand 8)
- MYC (MYC proto-oncogene, bHLH transcription factor)
- MAN1A1 (mannosidase alpha class 1A member 1)
- PHLDA2 (pleckstrin homology like domain family A member 2)
- GALNT3 (polypeptide N-acetylgalactosaminyltransferase 3)
- NR4A3 (nuclear receptor subfamily 4 group A member 3)
- IER3 (immediate early response 3)
- DCN (decorin)
